Gene list: CPC004 PC3 24H-methyl 2,5-dihydroxycinnamate-10.0
Species: Homo sapiens
Database: Enrichr library LINCS L1000 Chem Pert
Set type: genes differentially expressed after treatment with a drug or compound
Resource: https://clue.io/

Up-regulated or higher (34):
- ARHGAP25 (Rho GTPase activating protein 25)
- PTK2B (protein tyrosine kinase 2 beta)
- UBQLN2 (ubiquilin 2)
- CSNK1G1 (casein kinase 1 gamma 1)
- ESRRA (estrogen related receptor alpha)
- COX5B (cytochrome c oxidase subunit 5B)
- CASP1 (caspase 1)
- EMC7 (ER membrane protein complex subunit 7)
- SYNGR3 (synaptogyrin 3)
- CYB5B (cytochrome b5 type B)
- POLD4 (DNA polymerase delta 4, accessory subunit)
- TFDP1 (transcription factor Dp-1)
- SMC1A (structural maintenance of chromosomes 1A)
- ERLIN1 (ER lipid raft associated 1)
- SMNDC1 (survival motor neuron domain containing 1)
- CDHR1 (cadherin related family member 1)
- SLC5A6 (solute carrier family 5 member 6)
- AQP1 (aquaporin 1 (Colton blood group))
- OXCT1 (3-oxoacid CoA-transferase 1)
- GYS1 (glycogen synthase 1)
- BCR (BCR activator of RhoGEF and GTPase)
- CROCC (ciliary rootlet coiled-coil, rootletin)
- ATP5MJ (ATP synthase membrane subunit j)
- ANP32E (acidic nuclear phosphoprotein 32 family member E)
- PHKB (phosphorylase kinase regulatory subunit beta)
- ATP1A1 (ATPase Na+/K+ transporting subunit alpha 1)
- JPT2 (Jupiter microtubule associated homolog 2)
- CHRNA9 (cholinergic receptor nicotinic alpha 9 subunit)
- RAD50 (RAD50 double strand break repair protein)
- GDI2 (GDP dissociation inhibitor 2)
- HLTF (helicase like transcription factor)
- ABHD2 (abhydrolase domain containing 2, acylglycerol lipase)
- ANKRA2 (ankyrin repeat family A member 2)
- GOSR1 (golgi SNAP receptor complex member 1)

Down-regulated or lower (56):
AAK1 ACTG1 ADCY9 AHCYL2 ALDH9A1 ALDOA AMD1 ANK2 ANO10 ARHGAP33 ATF1 BBIP1 BCAR3 BLK CA4 CALM1 CCL4 CES3 CLEC1B CLTC CNOT4 COLGALT2 CREBBP DCUN1D4 DNASE2
DPM3 DUSP3 ERBIN FERMT2 FZD1 GABRP GATD3 GPR161 H2AC4 H2AC6 HBB HTR2C HTR3A HUNK ID4 IER3IP1 IGFALS IKBKE IL22RA1 INHBE KCND3 MAPKAPK2 MYL9 NRP1 NUS1P3
PHC1 PPIA RECK SYPL1 TMEM106C ZNF862
